# BB-77-IG67_1uM

Organism: Homo sapiens
Source: Harmonizome dataset NIBR DRUG-seq U2OS MoA Box Gene Expression Profiles
Set type: drug perturbation
Association: gene-drug perturbation associations by differential expression of gene following drug perturbation
Measurement: gene expression by RNA-seq

Dose=1uM, 1-(5-chloro-6-methoxypyridin-3-yl)-3-[6-cyano-4-[(3S)-3-methylmorpholin-4-yl]quinolin-3-yl]urea (Novartis, 162676061)

Increased expression (8):
MYL6 APRT TIMM8B COX7C RPL34 RPS17 FGF13 CISD1

Decreased expression (2):
PEX39, PPAN-P2RY11

Link: https://pubchem.ncbi.nlm.nih.gov/compound/162676061
